CRCGN010_HEPG2_24H:C19
Homo sapiens, Harmonizome dataset Carcinogenome Chemical Perturbation Carcinogenicity Signatures

mitoxantrone 20.0 um perturbation at 24 h in HEPG2 (Carcinogenome)

Set type: small molecule perturbation
Association: gene-small molecule perturbation associations by differential expression of gene following small molecule perturbation
Measurement: gene expression by L1000 assay

Increased expression (1000):
HEBP1 RPP38 MEST DNMT3A PPP1R13B SLC27A3 TENT4A RFNG MSRA UBE2L6 TIMP2 CCDC85B BZW2 TRAPPC6A IFNAR1 TGFB3 NOTCH1 ATP11B CTSD DFFA ARL4C FUT1 EDN1 IL1B TERT
HTRA1 ETS1 NMU PIK3CA ARHGAP8 PRKX PLP2 TMEM109 CHAC1 AMDHD2 PLA2G4A CIAO3 LSR RTL8A MYL9 MYBL2 CPSF4 SQOR FCHO1 UBQLN2 GPC1 RAB21 RRS1 BAD TCEA2
NR1H2 CCNA1 TP53 H2BC21 SH3D19 ABHD4 HERC6 CDC45 PPIE SOCS2 LPAR2 PTPRK LPAR3 CTNND1 MMP2 ITFG1 CEBPD FAIM FGD1 BPHL DPH2 BUB1B ISOC1 DGCR6L EXD3
PTK2B WASHC5 ESRP1 LMAN1L ISYNA1 MCM3 ADGRG1 KLF8 EPN3 CD200R1 HSPB1 RB1 FZD1 FGF5 GRHL2 DYRK3 TMEM40 PRR15L GHRH TEX13A FOXD2 DIPK1A RPS6KA2 SMIM40 FGFR2
RAI14 MCOLN1 CAPN1 PSG7 PTGS2 TESK1 CCL2 GPR45 TFAP2A CALM3 ERI3 PPDPF PLCB3 SLC5A4 GPR50 HSPB3 ECH1 NOL3 KLHL1 NVL ADAMTS13 IPO13 EGLN3 HPSE STX4
GHR CAMK1D OXCT1 RSU1 FBXW4 OPRK1 GINS4 UFD1 PAFAH1B3 THSD4 SLC2A11 UNC13A HRK ROGDI ARHGEF16 IFT54 TEP1 GPR32 RAC2 TOP6BL FAABTP ULBP1 MMP15 COPZ2 SLC4A5
AP3B2 LINC02854 PRAMEF10 GABRG3 LCN2 GABRR1 SLC6A9 ZNF362 SH2D3A FBXL12 TSC22D3 SDF4 FABP3 PRDM9 NEU2 TBX6 TIMM17B TMEM35A JAG2 ARMCX4 MYCL USP53 PTPN14 GRIK4 POLH
LYN H1-5 ADGRE5 SLC27A6 DPYSL3 PMM2 SH3BP5 PSG2 AIPL1 FMNL3 ACOT7 VEGFB CDKL1 STIMATE ALOXE3 GSTZ1 BIRC7 C5AR2 MAMLD1 ANO1 SPTLC3 RAD21L1 NFKBIB NPDC1 TIMM22
CHST4 TAS2R9 IL3RA UST HTR1E PRMT8 ZNF532 STK10 ICAM5 AMELY GRB7 TRHDE KL SLC52A1 SPAG8 TAS2R16 CACNA2D1 PDE5A ELAC1 FABP6 S100G SORBS3 CNOT3 SOX2 GATA3
TAB1 ZIC3 PSG11 SEMA3D SEMA4F RNF125 PRKRA CAV1 COQ8B MMRN2 TMEM259 DNAJC11 HEMK2 PODNL1 ARAF CYSLTR1 HTATSF1 VSX1 CDIP1 COLEC10 PDCL3 FEZF2 GPRC5D CWH43 KCNA4
IFT38 NTAN1 NUCB2 ACKR5 KCNAB1 PROP1 CHRNG PALM PGAP4 NTRK1 MOCS1 PSENEN SNX7 CAB39L CRYZL1 DNAJC17 MINDY3 CKB ZFYVE21 KIF26B MOB3B RRH RGCC MMP24 SPACA1
CHN1 BRMS1L PCDHGA11 EFR3B TOMM34 SUGCT INPP4B FAM246A SIGLEC6 OR2C1 KLK8 SARM1 CDH12 PFN2 KERA SPEG GADD45A NCS1 KCNAB3 CASP10 CPLX3 JCAD SART1 MCOLN3 BARX1
PDE6H EPHA3 SIX3 TRMT2B ARHGEF5 TAS2R4 HIKESHI PRTN3 PTPRF RNLS TRIM2 ZBTB3 TDRD3 KCNC4 NPVF BNC1 CHST1 RND3 PSME3IP1 SNX13 ZNF440 SLC6A3 PCLO GPER1 XRCC3
IMPACT ZDHHC4 RAB11FIP1 INA KIR3DL1 SLITRK2 NEUROG2 AIFM2 MID2 KIFBP SSX1 CPTP SLC16A8 STMN3 HSFX2 SCIN CEP131 CISH ERC2 AP2S1 CARS2 SLC28A1 HES2 H2BC3 PSMD9
HUNK IMPG1 MAGI2 CACNG3 HYI PSMC3 FLT1 TRAPPC9 DENND1A AMPH KCNS3 LAMP3 THAP7 TRIM46 SEPTIN5 PLA2G2F ZNF589 CALCR BTBD2 IMPG2 PRKG2 RNF186 LAGE3 VGLL1 RTL8C
SLC6A8 CIB2 RBPJL YWHAZ KLHL27 KCNB2 WDR13 CLEC5A POLR1B COL4A6 ANGPTL2 PTPRS CSNK1E GUCY2D TREH TMEM212 RIPPLY2-CYB5R4 ARMCX1 RFX3 TEX15 EDN2 KCNH2 PDAP1 ECHDC3 OPN1MW3
CYB561 ECM1 NMBR GABRA3 PRDM14 PCDHGA9 FRMD4A DOC2A POU6F2 OR2B2 LOC122526780 CYP4B1 MEP1B TRIM10 PLVAP POLR2E PCDH17 UBE2Q1 XCL1 H2BC15 MEGF6 FRAS1 FBXO40 GPR137 ARNT2
H2AJ PDE9A PNKP NIPAL3 EMX1 USP7 AMOTL2 RNF103-CHMP3 ENPEP PSG4 WDR62 MBTD1 EGF KITLG PTK2 ADGRL1 SDC3 TRIT1 COL4A3 CRX POU2F3 RFPL3 FGF23 HSD17B10 GTF2H3
ATP1B4 GMPR SNCA AJAP1 GNAT2 CRIM1 BSCL2 LILRA4 GRTP1 DLK2 METTL8 TRO FSCN2 S1PR2 MAPK11 ASMT L1TD1 RLN2 CDH8 ARHGAP28 SLC25A1 PRKAG2 EPHX1 ATXN10 P3H2
RIC3 AURKB HECTD3 STUB1 ADIRF MTNR1A GPR85 PCDHA6 CHRNB4 STAP2 XPNPEP3 OTUD7B KDR GUCA2B CC2D1A INSRR TBX5 DBF4B ANKH SDHA MAGEB3 BTK FKBP4 RTL10 EMC10
DCTN1 TIMCC FSHR PDLIM1 MTFR1 UCP1 CAMSAP2 TRIM15 SSTR4 GPLD1 SPRING1 KIR2DL5A COL8A2 ZNF358 GAS6 UTS2 FUT5 KRTAP9-9 TRHR MYEF2 RIMS3 SAMD14 MYBL1 ZNF395 SLC17A5
ANXA9 HCN4 NPHS1 NFU1 CYP26A1 KCNH6 TBXA2R L2HGDH SLC5A12 ITSN1 EPS8L1 SYNPO2 NHERF2 FLT4 ATG10 EPX TFDP3 SLC17A4 IFT57 PLAAT2 NPHP1 ZNF154 VAMP7 INTS8 HTR7
RAB38 ABCC5 OR10H1 LTBP4 TUBGCP2 CCN3 MTMR1 CLEC10A AVEN RNF17 GBX2 SIM1 GABRD PATJ PCDHA9 TRAP1 KLK5 INSL5 TRPC7 MYH1 KCNF1 ZNF157 OGDH DNAJB5 DCC
THOC6 RHBDL1 P2RY14 FSD1 TRPV6 CAV2 TP53I11 CACNA1C SRD5A2 ADGRB2 APOBR MROH9 ANO2 LRRN2 CNKSR1 IQCK LDOC1 COL2A1 PTMS HCAR3 DNAI4 RLN1 PI4K2A CHODL CCRL2
CCDC30 POU6F1 CTSV ACOXL SIDT1 IFT140 MPC2 SPATA31C1 GPALPP1 ARMCX5-GPRASP2 POLR2J3 GNGT1 RRAGB TBX10 NOX3 H1-2 ZBED2 PXDN MTERF4 GFOD1 SPRYD7 CLIC5 ACKR2 RARG PGLYRP1
NUCB1 PDZD7 RIDA PAFAH2 CCDC33 CD5L RIMBP2 COPE ZIC4 HOXA10 TLX1 PIK3C2B CALCOCO1 SIPA1L3 SLC34A1 SFT2D2 SLC2A4RG AP3S1 SLC18A1 NR5A2 DNAJC28 SNPH SDK2 WFDC1 VEGFA
KIRREL1 CNTNAP3B CTBP2 CBY1 LITAF NXF3 SHC1 ST3GAL5 TLR3 ZNF500 TMEM160 HCRTR1 ADAM18 GBA1 PHAF1 PROZ KRT12 LHFPL6 MPDU1 CCDC144A SCT NXF2B TMSB4Y OR12D3 CHD9NB
GLT8D2 SYT13 NBEA SPAG7 MAPKAPK2 IFNA8 CD44 CLN3 EML2 ATP6V0C FOXM1 PCDHA2 HOXD13 RHOD TBX1 CCR8 KRT3 CCL1 THAP4 CA4 SRI DGKA PROCR RBFOX1 HCFC1R1
OR51E2 HSF1 MLF2 IKZF2 STEEP1 ARHGDIA NPTXR CFAP43 PRDM16 ZNF215 BMP8B ADRA1A OMD PSG9 F2RL2 RAB43 ARHGEF9 PLPPR3 POLR2I GRIN2B OTULINL EML1 PDE6C CAPN9 IGFBP5
PCYT1B QPCTL LRPAP1 KCNMB3 PGRMC1 CYB5R1 SLC15A1 STEAP1B VN1R1 RASL11B FBXW10B THPO ADAMTS20 HEPH SCMH1 ECI1 IGFBP2 SLC1A7 ANKS1B NDUFA5 GABRA4 MSMB NHERF4 CHAMP1 NKAIN1
TBX4 DPP4 NACAD IQSEC3 ZNF749 CNGB3 TLN2 ABHD17A RAB1B PNPLA3 FETUB NELL2 GJA9 SORCS3 ARL2 CPLANE1 PSG3 FYN ITM2C TAS2R7 OLFM4 CLDN14 MEF2C TCF7L1 SHB
IL37 CORO2A POU4F3 SPINT4 KCNB1 APOL5 TUBAL3 PSG5 FCRLB PRSS12 NTN3 ULK1 HGS MBD5 ABCG4 KCNJ1 KLHDC3 ZNF74 WRNIP1 CEP170B RPS6KA6 PGAP6 AP4E1 TMEM53 TAS2R3
CYSLTR2 AHCY DOP1B IFNA1 OR2J2 TTC21B OR7C1 SLC9A2 BET1L PDE6B KCNIP2 SULF1 PTP4A3 LRRC19 VSIG10 KLK10 DNAH2 DUSP11 KCNK1 DTX3 CIRSR ZFP36 MYCN SPATA7 HYAL4
RHCE CNGA1 RFXANK TNNT3 BCO1 ELAVL4 OR10H3 SPTBN2 B3GALT1 AGPAT2 TSC2 DCAKD TEX12 P2RX3 EXPH5 TMEM156 IGFBP3 RETN PRIM1 KIAA0408 SCNN1A MILR1 INTS1 KIAA0930 AP1M2
NHLH2 MMACHC MS4A2 ACVRL1 ATP6V1B1 SECTM1 IFNA6 KALRN IL9 CELSR1 GJA1 PLCH2 BICDL1 SEC14L4 BTC EPHB1 GDI1 CHRNA10 ANTKMT RFPL2 HECW1 NDUFB8 ZNF205 IFNA2 CCR9
MCCC1 RBM8A H2BC17 PTGDR2 SDC1 CEBPE DCUN1D2 CREG1 CASS4 MAGEA8 H2BC14 GDAP1 NPY2R SHROOM2 SLC26A4 PACC1 FAM234B PRKCI OR52A1 HOMER3 DDX42 TRPC4 PTPRU EFNB3 LAMB4
USH2A CNTNAP2 ARID3B HSF2BP GNB2 MYH4 VPS35L KCNJ5 PCBD1 MYOF CXCR4 F8A2 BLNK PCDH11X ADRA2B LIN28A DCUN1D4 LRFN3 MGRN1 IRF6 MYO1D CCDC25 MECOM ALOX5 S100A14
CYB5R2 ESRP2 HABP2 COBLL1 EML3 GLRA1 TRIM49B KCNA1 ACOT11 P2RY4 PAQR5 FGF12 ANKRD40CL CTAGE1 OTUB1 GDF3 GPRASP1 HOXB1 CYP39A1 SLC30A4 KHDRBS2 NPY4R2 SPOCK3 TRPM1 MOSPD1
SLC29A2 SLC22A2 PRSS16 SOX1 GTF2F2 COPS6 GCM2 IFNA7 TAS2R8 ACP3 SLC18A3 PLS3 CRIPTO3 IFT74 LYPLA1-TCEA1 ARFGEF1 MED25 PAX2 MAGEC1 MTHFR RHBDF1 FAM204A NHLRC2 H2BC12 CDKL5
ITFG2 GIPC2 MMP24OS PSG6 DYNC2H1 ERMAP HOXC13 ZNF80 SLC5A7 NAB2 SCN11A FOXE3 HTR2C CABP5 GUCY2C SNAP29 PTCD1 GJA4 NQO2 MAPK8IP2 VAC14 DOCK5 TAF1B RBM41 OR5I1

Decreased expression (443):
TIMM9, PIK3R4, CDK7, MYC, NFKBIA, FASTKD5, IER3, CASP3, ANKRD10, PLEKHJ1, SUV39H1, TRIB1, MELK, ABCF3, RFC2, C2CD5, NCK1, NUP85, DUSP6, TWF2, IARS2, KHDC4, DDIT4, KEAP1, HERPUD1,
TXLNA, ZW10, GOLT1B, THAP11, TOP2A, LBR, PCNA, ZMIZ1, ID2, TXNRD1, HSD17B11, NUP62, CGRRF1, RNMT, CCNB2, TCERG1, TCTN1, SACM1L, DNAJB1, TATDN2, ABL1, MAP3K4, JMJD6, EAPP, ADO,
HMGCS1, ZNF586, CEBPA, GLOD4, CASC3, CLPX, EGR1, FAT1, ATP1B1, GNAS, ATMIN, CD58, G3BP1, CDK1, MACF1, CYTH1, INTS3, CEP76, CDKN1B, CDC25B, PPP2R3C, CCNA2, MAT2A, SLC19A2, UGDH,
PIP4K2B, FOSL1, KIF14, VGLL4, PRPF38B, HOXA5, UBE3C, KDM3A, UFM1, INPP1, AKAP8, TM9SF3, CAPN7, TLR4, HMGCR, SRP54, TLCD3A, SLC33A1, NOP56, SS18L2, RABGEF1, SPAG4, ZNF443, LOC124907782, NRIP1,
CASP7, C5, BLCAP, ZCCHC8, GNL3, ZDHHC6, MSH6, AKAP10, HACD3, SPRY2, CHSY1, WDR82, YRDC, MLEC, IBTK, LAMTOR3, SESN1, TNFRSF1A, SCAF8, GRWD1, ZBTB11, COPB1, IST1, GTPBP8, SNUPN,
KBTBD2, RNASE7, CAB39, BCL10, YTHDF1, AURKA, RBM14-RBM4, CLTC, ZNHIT3, DCK, GGNBP2, TFB2M, AARS1, PUM2, ZNF184, WEE1, ADAM10, ARID4A, RPL36AL, PRDX1, GOLGA3, MKRN2, DAG1, ZNF207, SEC61A1,
PCF11, GOLPH3L, MRPL46, EDEM1, SPTAN1, TLE1, MGA, TEFM, VPS4B, GRPEL1, ZFYVE16, OXSM, DHX15, ERBB2, DHRS2, SRPRB, SNAPC1, MAPK6, RPS4Y1, DUSP14, MARCKSL1, NINJ2, ETNK1, CNIH1, TFAM,
CSTF3, IPO7, P4HA2, SKIC2, RALGDS, UAP1, SRC, NISCH, RBM7, SUCO, PUF60, MGST2, AFG3L2, LMO2, RRAGA, PLAT, MVP, EIF5, CRYZ, TRAF1, NUP153, LARP4, NPTN, TUBB6, GABPB1,
SASH3, ARFIP2, CMC2, MED21, CST4, IQGAP2, CDPF1, TASOR, IDH1, FAM216A, RPS6KC1, CWC25, TBP, SSUH2, SMC4, TARBP1, ARGLU1, CHERP, IP6K2, SERPINA3, SLC35A1, RECQL, TNFAIP3, ZC3H11B, ZBTB35,
AAR2, INTS13, RTRAF, NUP98, ZNF143, ANKRD17, CTR9, VMP1, RBM6, TRAPPC4, USP1, IGFBP1, ZNF107, RNF4, RBM15, GMFB, SLC25A36, TRPC4AP, CST2, DNTTIP2, CRLF3, VAPA, ELF2, TRIM27, USO1,
MANF, RELN, HEATR1, ODAM, RHOF, SHQ1, USPL1, FNBP4, CKAP5, SOX4, KRT7, IL6ST, EIF4H, EIF4ENIF1, TOMM70, CHL1, TNFRSF10B, LASP1, HDAC2, TOPBP1, TMEM185B, HNRNPA2B1, TFB1M, UGT2B28, CEP192,
SEMA4D, NOL11, HHEX, FRYL, IGF2BP2, SDF2, TMEM11, OXA1L, ZNF266, RHOT1, DCPH1, CMTM6, S100PBP, DPY19L1, CDK6, B4GAT1, RFX7, SLC2A8, NPC1, PPP2R2A, PPM1D, CCT3, ZNF106, YTHDF3, DNM1L,
CRBN, KIF2C, FOXO4, UBE4A, CHMP1B, SPDL1, ABTB2, DEK, SMG8, CST1, ZZZ3, UTP6, MYLK, RNF111, ARL6IP5, SUZ12, ZNF189, WASHC4, TBC1D3G, SCML2, MOGAT2, NRBF2, MIS12, TM2D3, EMID1,
BLM, CEP170, GCA, TMEM115, SYNGR3, CENPN, ZBTB25, SETX, IMPA1, PLS1, EFHD2, SKAP2, CST3, TM4SF1, URB2, TGFBR2, GLB1, AHSG, SACS, WDR6, CLCN6, PDCD6IP, CKLF-CMTM1, TRAPPC3, BTAF1,
NAPG, ATAD2, MAK16, KDM5A, PTS, WDR37, TBC1D4, UBA3, TM9SF2, GALK1, HSD17B12, ZFC3H1, PPID, KANSL1, KIAA0586, MED28, RBM25, TACC3, TMX1, BNIP3L, RAB11A, PLIN3, U2SURP, PSMA3, CDKN2A,
RASSF2, LIF, DDX5, ABCE1, INSIG2, TUBD1, CPAP, PEG3, IGHMBP2, TUSC2, CCNL1, CTDSP1, DET1, COASY, SLF2, NFKB1, BCL6, DDX6, NKAPD1, CBFB, SMC1A, ARID5B, PNRC2, PSMG2, RAB22A,
CCDC93, FRG1, ASTE1, EML4, NOAZFP, SPRY1, TIMM13, ASAP1, RANBP2, SLC25A46, CDKN2AIP, TERF2IP, TOP2B, SHOC2, TMED1, PITX1, SLC25A44, BCOR, THOC1, SNX5, ASXL1, CYP27A1, MRPS7, CENPE, MFAP1,
GTF2B, PMPCA, CNPY3, UBP1, BZW1, WDR43, BCLAF1, LAP3, SNIP1, AHCTF1, DSG2, AGL, APPBP2, CDK2AP2, STAT5A, GCH1, SIX1, GPC3
